Dmd Deficiency mouse GSE1008 sample 1633
Mus musculus, Enrichr library Gene Perturbations from GEO

Study: GSE1008
Set type: genes differentially expressed after knockdown, knockout, mutation or overexpression of the named gene
Resource: http://www.ncbi.nlm.nih.gov/geo/

Up-regulated or higher (397):
Hbb-b2, Cdh5, Pcbp2, Tsc22d1, Dcn, Coq10a, Psmd7, Dld, Slc3a2, Eef1a2, Ltbp4, Suclg1, Gsk3a, Srsf11, Aldoa, Cebpd, Ly6e, Ptpru, Pnpla2, Zfp91, Kansl2, Alas2, Snapin, Mrps24, Ndufv3,
Prkar1a, Hnrnph1, Marchf6, Slc25a25, Ccnl2, Osbpl1a, Gdi1, Adipor2, Cd81, Uvrag, Pmp22, Gys1, Akt2, Mgst3, Kcnma1, Sdha, Fnta, Selenof, Mff, Igf2, Ryr1, Ddx17, Slc25a20, GM19558, Nipsnap2,
Etfdh, Cox8b, Cox6a1, Dusp1, Mrfap1, Ugdh, Rad21, Rpl22l1, Tspo, Egln1, Sdhb, Rbbp7, Acadm, Ndufb8, Igf1r, Dpm1, Tuba1b, Ppp3ca, Ptms, Ybx3, Ss18l2, Cycs, Gm14326, Scamp1, Atox1,
Lamp2, Isca1, Hdac2, Atp6v0c, Hba-ps3, Map2k3, Rbm39, Tnnc1, Oaz2, Wfs1, Ephx1, Uqcrc1, Amot, Psap, Ndufs5, Uqcc1, Eln, Eif3j1, Rab12, Tef, Nrp1, Slc4a3, Copa, Cd63, Rac1,
Pkm, Arf4, Rab18, Cs, Epn1, Vcp, Tra2b, Ywhaz, Pomp, H3f3a, Atp1a1, Cox6c, Ubl3, Tango2, Pmpcb, Psmc6, Hibadh, Tax1bp1, Itgb1, Chrna1, Ptp4a2, Peg3, Mef2d, Gstp1, Hpcal1,
Ldb3, Strn3, Lrpprc, Nrap, Dbi, Hadh, Plec, Ptp4a3, Rnf10, Gas1, Phtf2, Igfbp6, Prdx3, Hk1, Fasn, Cacna1s, Prdx5, Dync1h1, Serpinb6a, Rraga, Dlst, Dyrk1a, Sct, Arl6ip5, Gadd45g,
Mid1ip1, Plk3, Slc25a36, Map1lc3a, Mfge8, LOC674800, Ldhb, Chchd3, Ache, Rhoq, Fahd1, Polr2m, Myom1, Tcea3, Psma4, Scd1, Chd4, Phb2, Reep5, Lamp1, Txn2, Psapl1, Atf4, Slc2a4, Nnt,
Lrrc58, Usp2, Arf1, Psmd6, Elob, Timp3, Rsrp1, Apod, Ctsb, Cdc42, Eif1, Prkaca, Mef2c, Ndufa2, Cd164, Gas6, Hk2, Chmp2a, Pptc7, Rtn2, Smpdl3a, Tcf4, Srsf6, Gsn, Mt2,
Dag1, Grcc10, Ndufa11, Gpx4, Tmem70, Hint1, Ppp2r1a, Tnxb, Sspn, Bin1, Psma3, Ei24, Pdha1, Comt, Ptp4a1, Rhob, Copz2, Cavin3, Lmo7, Fh1, Ugp2, Rps27rt, Etfa, Serinc3, Gabarap,
Plin4, Mpc2, Med27, Tcf12, Me1, Hsd17b11, Cox7a1, Chrnb1, Pdk4, Abcd3, Myh7, Tnnc2, Nop10, Aqp1, Wdr5, Bzw2, Sqstm1, Atl2, Atp6v0e2, Zfp36, Add1, Vps4b, Mlf2, Vdac3, Anapc5, Sprr1b,
Zranb2, Pfkm, Mfn1, Rdx, Morf4l1, Elovl5, Phyh, Anxa3, 2610042L04Rik, Lims1, Plekhb2, Fkbp1b, Hsp90ab1, Atp1a2, Hba-a1, Actg1, Ndufa6, Ddt, Cd9, Pabpc4, Klhl9, Bpnt2, Ndufb11, Wbp1, Eif2s3x,
2310061I04Rik, Rnase4, Zfp94, Ptma, Ppp1cb, Sgk1, Gm2897, Fmo1, Art1, Dynll2, Pdgfra, Zfand5, Ddit4, Zfp36l1, Marchf5, Rpl36, Mir686, Ak1, Rnaset2a, Ndfip1, Coq9, Rbm3, Ndufb3, Ugt1a10, Tbc1d20,
Ppp2r5c, Atp6v1d, Nbl1, Smtn, Eci2, Atp5f1a, Ilf3, Islr, Atp2a2, Ramp1, Serping1, Col3a1, Cd24a, Slco5a1, Acadl, Klf4, Zfand6, Hbs1l, Aqp4, Timm13, Ndrg2, Rtn4, Ppp2r5a, Sgcg, Sun2,
Anxa11, Rgcc, Rps7, Samm50, Col4a1, Clip4, Sesn1, Vps72, Pla2g12a, Ywhaq, Cpt2, Cav3, Golga4, Ogdh, Chpt1, Dnaaf10, Sucla2, Eef1a1, Map1lc3b, Ndufs1, Pkia, Camk2b, H3f3b, Slc41a1, Ctsd,
Ahnak, Hspb8, Eci1, Adh1, Uqcc2, Itm2a, Ftl1-ps2, Gm11847, Cog6, Col5a2, Slc6a6, Cebpb, Rufy3, Idh2, Clic4, Itm2b, Timm17a, Septin2, Qdpr, Mcl1, Pcbp1, Abcd1, Tomm7, Ubl5, Gja1,
Aifm1, Sparc, Mdm2, Gm5643, Art3, Akt1, Rnpepl1, Surf4, Sec11a, Sod1, Hadhb, Psme4, Sar1b, Smyd1, Timm8b, Pak1ip1, Gpx3, Eef2, Apobec2, Ech1, Plin2

Down-regulated or lower (203):
Tmod3 Tmem259 Ndufb2 Hap1 Gltp Ybx1 Rps26 Fscn1 Cox6a2 Plp2 Rpl21 Or13j1 Efna3 Cst3 Tspan9 Ywhab Atp5pf Erdr1x Uqcr10 Eno3 Atp2a1 Sypl2 Rplp0 Krt36 Mdk
Exosc5 Timm23 Col1a2 Cfl1 Mdh2 Fto Il27ra Snrpb Rpl10 Ndufb10 Tuba1c Ppia Tnnt3 Sft2d1 Dstn Rpl28 Fth1 Tnni2 Pdcl3 GM19491 Ca3 Rps3 Rpl3 Tuba1a Tspo2
Pdhb Rps16-ps2 Gng5 Svil Uqcrc2 Cyc1 Angptl2 Prl Actb Dynlt1a Ndufv1 Hmgn1 Myh11 Rsph1 Laptm4a Psmg3 Rack1 Tpm3 H19 Gpi1 Pgk1 Hgs Plac9 Pvalb Rpl7a
Acta1 Fhl1 Tmed4 Rpl19 Kif22 Rap1gap Cox5b Hcrt Clps Rps23 Casq1 Sdhc Aco2 Hbb-b1 Spp1 Tpt1 Gm6570 Bok Stard7 Dpt Rpl37a Uqcrq Htr5a Frmd8 Ap1s1
Pigt Plxnd1 Myl1 Scx Hspa5 Adam5 Ldha Mrpl30 Mb Gm10221 Basp1 Ndufa9 Rpl12-ps1 Emp1 Csf1r-ps Lhx1 Myh4 Ift88 Pitx1 Chchd10 Rplp1 Myh1 Col15a1 Atp5mj Lpp
Ctrb1 Col6a3 Rpl13 Arl2bp Gpr12 Ndufa8 Atp5po Ica1 Gm9222 Tmem119 Ldb2 Cox7c Myh3 Arpc3 Tnni1 Lgals1 Ywhag Cryl1 Serpinf2 Rps15a Gm10845 Eif4a2 Hspb2 Ccrl2 Postn
Ube2r2 Cox7a2 Nrep Tpi1 Gm10154 Igf2bp2 Mylk Acaa2 Rpl34 Rae1 Adh7 Ndufc1 Dynll1 Calm1 Ndufb5 2210016L21Rik Rps2 Hrc Rps24 Kcne5 Flii Itpk1 Med22 Kdg4 Rps28
Ndufa7 Cdsn Cyp21a1 Myl9 Tfrc Creb3l1 Qrsl1 Tagln Sox13 Dhrsx Cd70 Prp2 Gm11353 Ndufa5 Actg2 Slc25a4 Rfc2 Gnai2 Gm4983 Htra2 Ndufs3 Rps10 Col1a1 Gapdh BC017643
Ubb Actc1 Tnnt1
